# Decreased resistance to drug in CH12F3, Topotecan 25 nM

Organism: Mus musculus
Source: BioGRID ORCS
Library: CRISPRn targeted mouse library (Liu, 2020) (CRISPRn, knockout, Cas9)
Format: Pool, negative selection
Genes scored: 566
Analysis: MaGeCK
Hit criterion: Score.1 (p-Value) < 0.05 AND Score.2 (FDR) < 0.05
Study: Liu X (2020), PMID 32355287

The authors combined chemical screens using 36 DNA-damaging compounds with targeted CRISPR knockout screens focused on 414 DNA repair genes in the mouse CH12F3 lymphoma cell line.

Hits (56):
- Smc3 (structural maintenance of chromosomes 3): p-Value 4.96e-06
- Hmgb1 (high mobility group box 1): p-Value 4.96e-06
- Fancg (Fanconi anemia, complementation group G): p-Value 4.96e-06
- Fancm (Fanconi anemia, complementation group M): p-Value 4.96e-06
- Pcna (proliferating cell nuclear antigen): p-Value 4.96e-06
- Rad54l (RAD54 like (S. cerevisiae)): p-Value 4.96e-06
- Fanca (Fanconi anemia, complementation group A): p-Value 4.96e-06
- Mcm9 (minichromosome maintenance 9 homologous recombination repair factor): p-Value 4.96e-06
- Fancb (Fanconi anemia, complementation group B): p-Value 4.96e-06
- Xrcc3 (X-ray repair complementing 3): p-Value 4.96e-06
- Tdp1 (tyrosyl-DNA phosphodiesterase 1): p-Value 1.49e-05
- Swi5 (SWI5 recombination repair homolog (yeast)): p-Value 2.48e-05
- Fanci (Fanconi anemia, complementation group I): p-Value 2.48e-05
- Tfrc (transferrin receptor): p-Value 3.47e-05
- Pole2 (polymerase (DNA directed), epsilon 2 (p59 subunit)): p-Value 3.47e-05
- Faap100 (Fanconi anemia core complex associated protein 100): p-Value 3.47e-05
- Helq (helicase, POLQ-like): p-Value 5.46e-05
- Fancl (Fanconi anemia, complementation group L): p-Value 8.44e-05
- Fancc (Fanconi anemia, complementation group C): p-Value 8.44e-05
- Cinp (cyclin dependent kinase 2 interacting protein): p-Value 0.000134
- Mus81 (MUS81 structure-specific endonuclease subunit): p-Value 0.000134
- Atm (ataxia telangiectasia mutated): p-Value 0.000164
- Rnaseh2a (ribonuclease H2, large subunit): p-Value 0.000184
- Tonsl (tonsoku-like, DNA repair protein): p-Value 0.000194
- Brcc3 (BRCA1/BRCA2-containing complex, subunit 3): p-Value 0.000213
- Msh2 (mutS homolog 2): p-Value 0.000223
- Fancf (Fanconi anemia, complementation group F): p-Value 0.000223
- Parp1 (poly (ADP-ribose) polymerase family, member 1): p-Value 0.000263
- Rbbp8 (retinoblastoma binding protein 8, endonuclease): p-Value 0.000273
- Epc2 (enhancer of polycomb homolog 2): p-Value 0.000323
- Pold1 (polymerase (DNA directed), delta 1, catalytic subunit): p-Value 0.000372
- Smarca5 (SNF2 related chromatin remodeling ATPase 5): p-Value 0.000392
- Cdca5 (cell division cycle associated 5): p-Value 0.000442
- Abraxas1 (BRCA1 A complex subunit): p-Value 0.000759
- Fancd2 (Fanconi anemia, complementation group D2): p-Value 0.000769
- Chaf1b (chromatin assembly factor 1, subunit B): p-Value 0.000819
- Pola1 (polymerase (DNA directed), alpha 1): p-Value 0.000829
- Faap24 (Fanconi anemia core complex associated protein 24): p-Value 0.000878
- Hinfp (histone H4 transcription factor): p-Value 0.0012
- Actl6a (actin-like 6A): p-Value 0.00133
- Nthl1 (nth (endonuclease III)-like 1 (E.coli)): p-Value 0.00135
- Pole (polymerase (DNA directed), epsilon): p-Value 0.00174
- Mlh1 (mutL homolog 1): p-Value 0.00194
- Ticrr (TOPBP1-interacting checkpoint and replication regulator): p-Value 0.00216
- Rnf168 (ring finger protein 168): p-Value 0.00218
- Lig3 (ligase III, DNA, ATP-dependent): p-Value 0.00244
- Trim28 (tripartite motif-containing 28): p-Value 0.0032
- Zswim7 (zinc finger SWIM-type containing 7): p-Value 0.00326
- Ppp4c (protein phosphatase 4, catalytic subunit): p-Value 0.0036
- Supt6 (SPT6, histone chaperone and transcription elongation factor): p-Value 0.00367
- Recql5 (RecQ protein-like 5): p-Value 0.00375
- Cdk7 (cyclin dependent kinase 7): p-Value 0.0039
- Babam1 (BRISC and BRCA1 A complex member 1): p-Value 0.00394
- Eme1 (essential meiotic structure-specific endonuclease 1): p-Value 0.00426
- Ube2t (ubiquitin-conjugating enzyme E2T): p-Value 0.00446
- Trrap (transformation/transcription domain-associated protein): p-Value 0.00458

Cells: CH12F3 (Lymphoma Cell Line)
Setup: Drug Exposure, 12 Days, Topotecan 25 nM
Phenotype: response to chemicals
